# BRD-K19981693

Organism: Homo sapiens
Source: Harmonizome dataset LINCS L1000 CMAP Chemical Perturbation Consensus Signatures
Set type: small molecule perturbation
Association: gene-small molecule associations by differential expression of gene following small molecule perturbation
Measurement: gene expression by L1000 assay

Increased expression (31):
TOR1A, SLC45A2, HS2ST1, ETV1, SLC27A3, FRS2, SUZ12, INPP5B, LRCH4, ZDHHC6, NKX2-1, HSD17B1, PGAP6, CD2AP, LZTS1, SYNC, DEXI, AXIN1, OPRK1, RHBDF1, TRPV2, ECHDC3, BCL2A1, RABGAP1, SUPT3H,
BBX, MLANA, CACNA1I, NAV2, UTP6, GTF3C4

Decreased expression (37):
- SYNGR3 (synaptogyrin 3)
- NEURL1 (neuralized E3 ubiquitin protein ligase 1)
- TLR4 (toll like receptor 4)
- TBP (TATA-box binding protein)
- TIMELESS (timeless circadian regulator)
- SOX15 (SRY-box transcription factor 15)
- PLPPR1 (phospholipid phosphatase related 1)
- COG2 (component of oligomeric golgi complex 2)
- ATG7 (autophagy related 7)
- NUSAP1 (nucleolar and spindle associated protein 1)
- PADI3 (peptidyl arginine deiminase 3)
- KDELR2 (KDEL endoplasmic reticulum protein retention receptor 2)
- CLCA1 (chloride channel accessory 1)
- KATNBL1 (katanin regulatory subunit B1 like 1)
- PGAM1 (phosphoglycerate mutase 1)
- LRRC59 (leucine rich repeat containing 59)
- NFKBIB (NFKB inhibitor beta)
- HNF4G (hepatocyte nuclear factor 4 gamma)
- RPL35A (ribosomal protein L35a)
- RPS26 (ribosomal protein S26)
- CLCA2 (chloride channel accessory 2)
- RPS5 (ribosomal protein S5)
- CASP5 (caspase 5)
- IL18 (interleukin 18)
- FGFR3 (fibroblast growth factor receptor 3)
- NUDT2 (nudix hydrolase 2)
- ADAMTS20 (ADAM metallopeptidase with thrombospondin type 1 motif 20)
- ZNF571 (zinc finger protein 571)
- SMC4 (structural maintenance of chromosomes 4)
- SNX24 (sorting nexin 24)
- LMAN1 (lectin, mannose binding 1)
- FXYD3 (FXYD domain containing ion transport regulator 3)
- THNSL1 (threonine synthase like 1)
- HOXD11 (homeobox D11)
- MOG (myelin oligodendrocyte glycoprotein)
- ATP6V1B1 (ATPase H+ transporting V1 subunit B1)
- DEFA5 (defensin alpha 5)
